Set: CPC006 A673 6H-ct-200783-10.0
Species: Homo sapiens
Database: Enrichr library LINCS L1000 Chem Pert
Set type: genes differentially expressed after treatment with a drug or compound
Resource: https://clue.io/

Up-regulated or higher (131):
HNF4G HEY1 RREB1 CBLL1 CDC42EP1 FBXL12 CCDC59 HSPH1 HS2ST1 HHLA1 REEP4 AASS CDC45 TRIM13 P4HA2 AVEN DOCK6 PTK2B CHML UBQLN2 EIF4B AOX1 UTP14A HNRNPAB PRCP
ZNF586 MYG1 DMAC2 SH3BP5 AP2S1 AKR1B1 ZNF10 CEP170 CASP10 ACTL8 CSNK1A1 FGF5 ATP6V0C MELK BRD3OS FAM149B1 TEX41 WSB2 EPB41L2 TNPO2 KCNF1 ASRGL1 HOMER2 BHLHE40 PHGDH
CLIP1 ATP2A3 DNTTIP2 ARL6IP1 SPPL2B CYLD DICER1 ACTL7B CNOT8 GDI2 WNT7A CLN3 PLXNA1 SPINK2 ACTB CENPN ATF7IP2 PKLR RFX1 NR2E3 EPOR IGHM ERLIN1 MNAT1 CENPI
PPP1R14B ABCC6 ADCY2 APEH SMC1A C5 CD44 CDH3 CRB1 BAHCC1 CHD3 RFPL2 EDA2R STX1A CFH RAB11FIP2 NREP C11orf71 GYS1 C3AR1 RPA1 CCL25 HSP90B1 H2BC8 PRY
ADH5 CUL9 IFI44L ALDOB BBX GAPDH ARHGEF6 CDHR1 UBE2C XK AAK1 SOX11 RNASEH2A AMPH NPEPL1 AMZ2 CD4 KAT7 CACNB2 AKTIP CCNC PRX KHDRBS3 PCK2 OR7C1
C6orf62 CDC40 EDNRB CA6 PKP3 ATP6V0A2

Down-regulated or lower (47):
- ANO10 (anoctamin 10)
- CDK10 (cyclin dependent kinase 10)
- CBFA2T2 (CBFA2/RUNX1 partner transcriptional co-repressor 2)
- CCDC40 (coiled-coil domain 40 molecular ruler complex subunit)
- ITGA2B (integrin subunit alpha 2b)
- ZNF83 (zinc finger protein 83)
- PREPL (prolyl endopeptidase like)
- DIPK2B (divergent protein kinase domain 2B)
- PRDX3 (peroxiredoxin 3)
- DSG2 (desmoglein 2)
- TANC2 (tetratricopeptide repeat, ankyrin repeat and coiled-coil containing 2)
- DCP1A (decapping mRNA 1A)
- GCAT (glycine C-acetyltransferase)
- CHST3 (carbohydrate sulfotransferase 3)
- KAZN (kazrin, periplakin interacting protein)
- APRT (adenine phosphoribosyltransferase)
- IGF1R (insulin like growth factor 1 receptor)
- LGI1 (leucine rich glioma inactivated 1)
- COPS7B (COP9 signalosome subunit 7B)
- ABCC10 (ATP binding cassette subfamily C member 10)
- HTR3A (5-hydroxytryptamine receptor 3A)
- TALDO1 (transaldolase 1)
- SESN1 (sestrin 1)
- ACSF2 (acyl-CoA synthetase family member 2)
- USP22 (ubiquitin specific peptidase 22)
- ASAP2 (ArfGAP with SH3 domain, ankyrin repeat and PH domain 2)
- ZNF821 (zinc finger protein 821)
- PRKCI (protein kinase C iota)
- BTD (biotinidase)
- ADRB3 (adrenoceptor beta 3)
- CDC14B (cell division cycle 14B)
- METRN (meteorin, glial cell differentiation regulator)
- KRT31 (keratin 31)
- ARHGEF18 (Rho/Rac guanine nucleotide exchange factor 18)
- CCDC33 (coiled-coil domain containing 33)
- HMBS (hydroxymethylbilane synthase)
- CD27 (CD27 molecule)
- AGGF1 (angiogenic factor with G-patch and FHA domains 1)
- CLCN7 (Cl-/H+ antiporter 7)
- SYNRG (synergin gamma)
- CFLAR (CASP8 and FADD like apoptosis regulator)
- CTTN (cortactin)
- ABCC6 (ATP binding cassette subfamily C member 6)
- AQP4 (aquaporin 4)
- GRB10 (growth factor receptor bound protein 10)
- PSMB10 (proteasome 20S subunit beta 10)
- DLEC1 (DLEC1 cilia and flagella associated protein)
